Compound: methylprednisolone
Species: Homo sapiens
Database: DSigDB
Evidence: expression signature from Connectivity Map microarrays

Down in HL60 cells (5):
- FCGR1BP (Fc gamma receptor Ib, pseudogene)
- FCGR1A (Fc gamma receptor Ia)
- CXCL8 (C-X-C motif chemokine ligand 8)
- FCGR1CP (Fc gamma receptor Ic, pseudogene)
- CCL2 (C-C motif chemokine ligand 2)

Up in HL60 cells (10):
- ACSL1 (acyl-CoA synthetase long chain family member 1)
- AREG (amphiregulin)
- CCL20 (C-C motif chemokine ligand 20)
- FLT3 (fms related receptor tyrosine kinase 3)
- IL1R2 (interleukin 1 receptor type 2)
- OLAH (oleoyl-ACP hydrolase)
- SAMSN1 (SAM domain, SH3 domain and nuclear localization signals 1)
- SDC2 (syndecan 2)
- TMT1A (thiol methyltransferase 1A)
- TSC22D3 (TSC22 domain family member 3)

Down in PC3 cells (1):
- IL1B (interleukin 1 beta)

Up in PC3 cells (7):
EFNB2, PLAT, NNMT, MT1X, AKAP12, DUSP1, NAV2
